# Rpe Response Dedifferentiation Smoking GSE149386 1

Organism: Mus musculus
Source: Enrichr library RNAseq Automatic GEO Signatures Mouse
Set type: genes differentially expressed between conditions of a GEO RNA-seq study

Up-regulated or higher (250):
5031439G07Rik A4galt Abcc10 Abcc5 Abhd8 AC182748.3 Adam19 Adamts4 Adcy5 Adcyap1r1 Ago2 Aldh6a1 Amotl2 Angptl7 Anks1 Anpep Aox1 Aox3 Aph1c Apod Arfgef2 Arhgef10 Arhgef37 Atxn2l Atxn7l1
B3gnt2 Bcan Bcl9l Bcor Bmal1 Bmyc Brca1 Camta2 Caskin1 Ccdc13 Cdc42ep3 Cdh19 Cdh24 Cdh3 Cdkn1c Cemip Cetn4 Chst12 Chsy3 Cited1 Clip2 Clmp Cnst Col13a1 Col15a1
Col16a1 Col5a3 Coro7 Cpeb4 Cpxm1 Creb3l1 Crispld2 Ctxnd1 Cyp1a1 Cyp27a1 Cyp2d22 Cyp4b1 Cyp4f17 D630003M21Rik Dagla Dapk1 Dcn Deptor Dnaaf5 Dpep1 Dvl3 Edn3 Ednrb Lbp Eif4a-ps4
Eif4ebp2 Elmo2 Emilin1 Emilin3 Entpd2 Entrep3 Eya4 Faah Fam177a2 Fam219a Fam43a Fbxo27 Fbxw24 Fcho1 Filip1 Fmn1 Gapdhrt2 Gfod1 Gjb2 Gjb6 Gjc3 GM10040 Gm11847 Gm12240 Gm18180
Gm21451 Gm28557 Gm37988 Gm45234 Gramd4 Grm7 Gsta5 H2-M5 H2ac19 H2ac25 H4c8 Hic1 Hid1 Hkdc1 Hmcn2 Hps1 Hpse Htra3 Igsf8 Ihh Ikzf4 Inpp4b Insc Jakmip2 Kalrn
Kcna2 Lats2 Lgi4 Lmtk2 Lrch4 Lrit3 Lrp5 Lrp8 Lrrc32 Lum Mcoln3 Mib2 Mical3 Mif4gd Mitf Mmp14 Mmp3 Moxd1 Mpzl1 Mthfr Mtln Myo5a Myom2 Nfic Nos1
Npas2 Npl Nr2e1 Nrp2 Nuak1 Nuak2 Osr1 Pcnx1 Pcsk5 Pde4b Pdgfra Pdk4 Pdpr Phlda1 Pi15 Pianp Pick1 Pla2g2e Pla2g6 Plat Pld3 Plekha4 Plekha5 Plppr3 Plxna1
Ppara Prb1b Prr12 Prrc1 Ptprs Ptpru Qpct Rab11fip2 Rab3il1 Rai1 Ralgds Rarb Rasl11a Rbl1 Rbl2 Rgma Rnf44 Rnpc3 Rorc Rreb1 Rusc2 Scly Scn8a Scube3 Selenop
Sema4c Shroom3 Sipa1l3 Slain2 Slc16a6 Slc18a2 Slc25a38 Slc40a1 Slc43a2 Slc45a2 Slc6a2 Slco1c1 Sorbs1 Sox10 Sphk2 Stard13 Syne1 Tafa3 Tbc1d16 Tbc1d2 Tcf3 Tecpr1 Tex2 Thbd Tmcc2
Tmed2b Tmem140 Tnfaip2 Tnfrsf14 Tnfrsf18 Tnrc18 Tnrc6c Tpd52l1 Trim8 Trmt112-ps2 Trpv4 Ubl7 Ulk2 Unkl Vegfa Vgll4 Vps13d Wfikkn2 Wnt9a Xlr3a Zdhhc8 Zfp36l1 Zfp423 Zfyve1 Zkscan3

Down-regulated or lower (250):
Acap3, Adgre4, Adra2c, Adrm1b, ADSS, Agtr2, Amph, Anxa2, Apcdd1, Apobec3, Arhgdib, Arl4c, Arpc5, Arxes2, Atp5mj, Bex3, Bpgm, Brk1, C1qb, C1qtnf5, Cabyr, Camk1d, Ccdc107, Ccdc24, Ccl3,
Ccn2, Ccn4, Ccn5, Ccr5, Cd300e, Cd4, Cd44, Cd47, Cd5l, Cd72, Cd74, Cd86, Cdh23, Chdh, Chmp2a, Chrna4, Chst2, Ciart, Ckap4, Ckmt1, Clcnka, Clta, Cndp2, Cnga1, Cops9,
Coq10b, Cox8a, Cpz, Crb1, Cthrc1, Cutal, Cx3cr1, Cyb561, Cys1, Cytip, Dapl1, Dbi, Dbp, Dnajc6, Ebpl, Eef1b2, Eif4a1, Hlf, Epb41l1, Ephb1, Ephx2, Fam169a, Fam3c, Fcrl2, Fetub,
Folr1, Fstl1, Fxyd3, Gabarap, Glp2r, Gm10177, Gm10288, Gm12276, Gm12481, Gm15427, Gm15500, GM15662, GM28048, Gm42715, Gm4332, Gm6741, Gm6882, Gm7536, Gm8186, Gm9531, Gpx8, Gramd2a, Gzmm, H2-DMb1, H2-Eb1,
H2-Oa, Hba-a1, Hba-a2, Hbb-bs, Hck, Hcls1, Hey1, Hmgb3, Hmgn1, Hmgn2, Hmgn3, Hnrnpa0, Hras, Ifi27, Ifi35, Ifit1, Ifit3, Ifit3b, Ifitm3, Igfbp3, Igfbp4, Il17rb, Impg2, Irf9, Isg15,
Kbtbd11, Kctd14, Khdrbs1, Klhl14, Kpna2, Krt17, Lbhd1, Lgals3bp, Lgalsl, Lgi1, Lgi2, Lilra5, Lsm3, Ltbp2, Lypd6b, Map2, Mapk11, Mcm6, Mea1, Micos13, Pfn2, Mrpl48, Ms4a4c, mt-Atp8, Mterf4,
Mxra7, Myl6, Negr1, Nenf, Ngp, Nmnat2, Nnmt, Nop9, Nr1d1, Nr1d2, Nrep, Nt5c, Ntan1, Oas1a, Pcdh7, Pck2, Pdc, Pdcd4, Pdk1, Per1, Per2, Pet100, Ggt1, Pilra, Pld4,
Pnp, Ppfia4, Ppib, Psme2, Pten, Pgf, Purb, Rarres2, Rcn1, Rdh12, Rgcc, Rhox4b, Rin1, Sag, Rpl10, Rpl10a-ps1, Rpl17, Rpl22l1, Rpl27a, Rpl30, Rpl31, Rpl31-ps8, Rpl32, Rpl34, Rpl35rt,
Rpl36a-ps2, Rpl36a, Rpl38-ps2, Rpl41, Rpl5, Rpl7, Rps11, Rps12l1, Rps13-ps2, Rps15a, Rps24, Rps25, Rps27, Rps27a, Rps6-ps4, Rps7-ps3, Rpsa-ps10, Rpsa-ps9, S100a10, S100a11, S100a16, S100a6, S100a8, Sec61g, Serpina3f,
Serpinb8, Serpine1, Sh3bgrl3, Slamf9, Slc1a3, Slc35f2, Slc6a11, Slc7a2, Slc7a4, Slfn2, St8sia1, Sult1c1, Tapbp, Tef, Tmem132d, Tmsb4x, Tnfaip8, Trir, Tspan4, Txndc17, Ube2l6, Ube2z, Urah, Wfdc17, Zc2hc1c

Study: GSE149386
